Organism: Homo sapiens
Source: Enrichr library HDSigDB Human 2021
Set type: gene signatures collected for Huntington's disease research
Resource: https://www.hdinhd.org/

Genes (56):
- RPRML (reprimo like)
- EBF1 (EBF transcription factor 1)
- SYT6 (synaptotagmin 6)
- CPNE5 (copine 5)
- TCERG1L (transcription elongation regulator 1 like)
- SCGN (secretagogin, EF-hand calcium binding protein)
- NCAPG (non-SMC condensin I complex subunit G)
- CCN3 (cellular communication network factor 3)
- NRGN (neurogranin)
- MAB21L1 (mab-21 like 1)
- DRGX (dorsal root ganglia homeobox)
- DHDH (dihydrodiol dehydrogenase)
- TAC3 (tachykinin precursor 3)
- BNC2 (basonuclin zinc finger protein 2)
- BCL11B (BCL11 transcription factor B)
- TLX3 (T cell leukemia homeobox 3)
- HOXB8 (homeobox B8)
- CXCL13 (C-X-C motif chemokine ligand 13)
- GABRA5 (gamma-aminobutyric acid type A receptor subunit alpha5)
- SSTR2 (somatostatin receptor 2)
- NPY1R (neuropeptide Y receptor Y1)
- EGR4 (early growth response 4)
- LMX1B (LIM homeobox transcription factor 1 beta)
- PAX8 (paired box 8)
- TGFBI (transforming growth factor beta induced)
- KCNS2 (potassium voltage-gated channel modifier subfamily S member 2)
- CHRDL2 (chordin like 2)
- SLC35F4 (solute carrier family 35 member F4)
- WIF1 (Wnt inhibitory factor 1)
- DCSTAMP (dendrocyte expressed seven transmembrane protein)
- GFRA2 (GDNF family receptor alpha 2)
- KCTD16 (potassium channel tetramerization domain containing 16)
- STRIP2 (striatin interacting protein 2)
- PCDH20 (protocadherin 20)
- MOXD1 (monooxygenase DBH like 1)
- DCLK3 (doublecortin like kinase 3)
- GLRA3 (glycine receptor alpha 3)
- PCDH8 (protocadherin 8)
- ZNF831 (zinc finger protein 831)
- KCTD4 (potassium channel tetramerization domain containing 4)
- COCH (cochlin)
- EGFL6 (EGF like domain multiple 6)
- LDB2 (LIM domain binding 2)
- EBF3 (EBF transcription factor 3)
- CAMKV (CaM kinase like vesicle associated)
- GRM5 (glutamate metabotropic receptor 5)
- PDYN (prodynorphin)
- NMS (neuromedin S)
- SKOR1 (SKI family transcriptional corepressor 1)
- CCK (cholecystokinin)
- DLGAP2 (DLG associated protein 2)
- KCNH5 (potassium voltage-gated channel subfamily H member 5)
- SOWAHA (sosondowah ankyrin repeat domain family member A)
- DOC2B (double C2 domain beta)
- EGR3 (early growth response 3)
- CDH3 (cadherin 3)

Gene set: Markers Of Spinal Trigeminal Nucleus In Myelencephalon PMID22996553
Study: PMID:22996553
